# Calcium Level Underlines Inducible GSE90718 1

Organism: Homo sapiens
Source: Enrichr library RNAseq Automatic GEO Signatures Human
Set type: genes differentially expressed between conditions of a GEO RNA-seq study

Up-regulated or higher (250):
C14orf132, SH3TC1, RASSF2, CCR4, ARRB1, TGFBR3, IFIH1, ADAMTSL2, TGFBR2, SPECC1, ARHGAP31, DEPP1, SDC4, DENND11, NBPF19, CCL1, CHD4, TBC1D22B, AMPD3, LFNG, NFKBIB, SLC7A5, TRAF3, TENT5C, DAAM2,
SAMD10, KCNH2, PIM3, REPIN1, TMEM64, AC241585.1, OPTN, FAS, CRYZ, TNFSF10, CYLD, N4BP3, CMAHP, IL4I1, NINJ1, SNAPC4, TBL1X, CD83, TYW3, PGLYRP4, NFKB1, NBPF14, CDKN1A, LRRC55, SETD5,
SLC16A9, REL, ETV6, CDC42SE2, CYTH4, IL2RG, NIBAN1, PKP1, BCL9, BCL3, FBLN2, ZNF827, TSPOAP1, NFE2L3, TLL2, CD70, NECAP2, B4GALT5, ZBTB25, TNIP1, GYPC, ALCAM, RASSF4, GATA3, IKBKE,
SMAD3, FAM117A, RNF126, CD82, TTC7A, FAM167A, GPR146, HIVEP2, CCDC88B, NBPF10, LIMD2, LYST, RND1, IER3, LTA, CAST, PDGFA, JAK3, NTN1, TIFA, TICAM1, CLUHP3, PLEKHF2, BMP2K, ATG16L2,
APBA3, HLA-A, CSNK1G2, TFE3, NFKBIE, GGT1, XAF1, HLA-B, SGK1, CD69, IL23A, ADAMTS17, NIN, TCF7, KREMEN2, IRF2, KCNQ3, ZC3H12A, ADAM8, JUNB, SH2B3, PALM2AKAP2, DNMT3A, EML2, APOL3,
ZFHX3, ANKRD33B, PHLDA1, ETS1, NFKBIZ, RGS16, MIDEAS, GPR68, SLC39A1, GDF11, CFAP46, PRR9, ALG2, MAP3K8, NOTCH2NLA, CCDC28B, SCLY, PARP8, PRKCG, PTGER4, DDHD1, IFIT3, TIPE1, LTB, NUP153,
IL4R, CCDC69, TRAF4, DUSP10, ATXN2L, CXXC4, CHST11, RELB, FAM171A1, HEG1, MKNK2, IFNGR2, NFKB2, GPATCH2L, TNFRSF4, SYNGR2, ZBTB1, KDM6B, ABCC1, TP53BP2, GM2A, RARG, ENO3, LOXL4, NFATC2,
TNFAIP3, DLX2, ITSN2, NFKBIA, RAPGEF1, LEF1, ACSS1, BCL2L1, IL27RA, ETS2, SSTR2, TP53, FCGBP, GPR157, CREB1, PLXNA1, TANK, BCL6, ZMIZ2, HSPA4L, ALAS1, TAP1, STAT6, WDR48, EFHD2,
WNT10A, GALNT6, KLHL5, SIMC1, KMT2A, HIVEP1, STARD10, RUNX3, BACC1, IL16, RRS1, CHRNA6, ARL6IP5, TNFAIP2, GTF3C4, SLC66A2, FMNL3, KMT2E, MAP2K3, ARHGEF10, ABCF1, RAET1K, ONECUT2, SBNO1, NOTCH2,
ICAM2, HUWE1, ABAT, NEK8, FBRS, PTPRS, RFX5, ATP2C1, TLL1, RIGI, DENND4A, BIRC3, TAPBP, NBPF26, PCNX4, PPP4R4, ARHGAP10, GNA15, IKZF3, GFI1, RNF19B, IRF1, OAS3, FAM110A, CHST15

Down-regulated or lower (250):
AAK1, ABR, AC011330.5, AC068533.7, ACAD8, ACAP1, ADAM10, ADAMTS1, ADCY7, ADORA2A, AGAP2, AKNA, AMOTL2, ANKRD28, ANO8, AP5B1, ARHGAP27, ARHGAP30, ARHGAP33, ARHGAP45, ARHGEF11, ARHGEF2, ARHGEF3, ARL17A, ARPP21,
ATOSB, ATP2B4, ATP8B3, ATP9A, AUTS2, BAP1, BCL7A, BUB1, C16orf54, C2CD2L, C9orf78, CA8, CACNA1H, CALM1, CASP8, CBX4, CCDC112, CCND3, CD151, CD248, CD28, CDC25B, CDC42SE1, CDT1, CHRNA3,
CHST2, CHSY1, CLEC11A, CLPTM1L, CMPK2, CNN2, CNR2, CPT1A, CREB3L3, CXCR3, DDIT4, DIAPH1, DOK2, EFNA3, ELF1, ELF4, ELOVL4, ERO1A, ESYT2, EVI2B, EVPL, FAM110C, FAM53B, FBXL16, FGFR1,
FGFR3, FHDC1, FHIP2A, FNBP1, FOXO4, GAS2L1, GAS7, GIMAP1, GIMAP7, GLB1L3, GNG2, GPR17, GPR174, GPR65, GRAMD4, GRK6, GTSE1, HES2, HIP1R, ID1, ID3, ING1, INO80B-WBP1, INPP4A, INSIG1,
IRS1, ITGA5, ITGA6, ITGAL, JAG1, KCNA3, KCNK17, KCTD12, KLF13, KLF2, LAT, LDLRAD4, LIMA1, LIMS2, LINC02693, LPAR5, LPCAT4, LRIF1, LRRC8A, MFAP4, MFSD6, MGAT1, MGAT4B, MICAL1, MLC1,
MTCP1, MYO7B, MYT1, NDST3, NFIL3, NHERF1, NIPAL3, NKD2, NKX2-1, NLRC3, NOL4L, NRROS, P3H3, PBXIP1, PEDS1-UBE2V1, PELI2, PGBD5, PHF19, PI16, PIK3R5, PLEKHO1, PLXND1, PMEPA1, PML, PNMA1,
PNP, POU3F2, PRAME, PRKCQ, PRMT2IP, PTK2B, PTPN6, PYGB, RAB43P1, RAP1GAP2, RASGRP2, RGPD1, RGS14, RIPK4, RIPOR2, RNF125, RNF166, RP11-124L9.6, RP11-512M8.5, RUNX1, RUNX2, S1PR1, SASH3, SATB1, SBF1,
SBK1, SCD, SDHAP1, SEC31B, SELPLG, SEMA4D, SEPTIN5, SESN3, SH2D1A, SHANK1, SIGIRR, SIT1, SLC16A3, SLC25A29, SLC25A35, SLC25A42, SLC2A1, SLC38A12, SLC38A2, SLC5A3, SLC6A6, SMAD2, SMIM3, SMURF2, SP110,
SPATA2L, SPN, ST3GAL1, STIM1, STING1, STK17B, STMN3, SUN2, SYTL1, TBC1D10C, TBC1D3H, TBC1D8, TCF12, TESK1, THY1, TLE3, TLX2, TMC6, TMC8, TNFRSF1A, TPST2, TREML2, TRIM46, TSHZ1, TSHZ3,
TSPAN14, TTK, TUBB3, UBASH3A, UBE2Q2, UBTF, UBXN10, USP20, VANGL1, VAT1, VAV1, VAV3, VPS26B, VSIR, WFS1, XBP1, ZBED4, ZC3HAV1, ZFP36, ZFP36L2, ZFYVE21, ZMYM3, ZNF107, ZNF217, ZNF467

Study: GSE90718
